Organism: Homo sapiens
Source: Harmonizome dataset Carcinogenome Chemical Perturbation Carcinogenicity Signatures
Set type: small molecule perturbation
Association: gene-small molecule perturbation associations by differential expression of gene following small molecule perturbation
Measurement: gene expression by L1000 assay

Increased expression (14):
CXCR4, CHMP6, GFOD1, OLFML2B, CDCA4, WFS1, PSMB1, CHN1, KDM5A, MAP7, PCNA, HOXA10, ATP6V1G1, COMP

Decreased expression (21):
CCNB1, BASP1, CDC20, ISOC1, CD58, G3BP1, MELK, SLC4A1, CSRP1, GDF15, DIRAS3, PLP2, TIMM9, SLAMF1, ARID4B, RAB1B, PFN1, SLC12A8, RNF208, DPP6, FAIM

Gene list: CRCGN016_MCF10A.WT.HP_24H:M08
beta testosterone 33.1 um perturbation at 24 h in MCF10A.WT.HP (Carcinogenome)
